Organism: Homo sapiens
Source: Harmonizome dataset CMAP Signatures of Differentially Expressed Genes for Small Molecules
Set type: small molecule perturbation
Association: gene-small molecule associations by differential expression of gene following small molecule perturbation
Measurement: gene expression by microarray

Increased expression (100):
BTG2, RGS16, TEX14, H2BC21, FLCN, GPR87, MED27, ALX4, BGN, HBEGF, LRP1, DNAJB12, CEP152, SYT13, STK17B, TSPY1, FOSB, DUSP1, NPC1, SLC6A6, ZZEF1, IL11, GADD45B, CDKN1C, NFKB2,
ALPI, ZMYM5, HNRNPD, ABL2, CLK1, SRSF5, JUNB, RBMY2FP, EDN1, PCDHA5, TENT5C, USH1C, ADM, PLVAP, KLHL23, ZFP36L1, RCE1, OR2B6, IP6K2, EDDM3B, TPP1, KCNE2, SLC30A1, RASSF1, HIC2,
RGR, JUN, CYP1B1, ZFP36, PLK4, RHOB, GPR37L1, CDKN1A, EPO, EPHB1, ABO, SCGB2A1, DCC, DSC1, TXNIP, KLHL20, CYP1A1, RUNX1, PPP1R15A, AGXT, CCN2, EGR1, CWH43, CCNL1, REL,
DLX2, DDIT3, PSPC1, HROB, REPS1, H1-10, H2BC8, MAFF, KCNK12, TNFAIP3, FOS, ATF3, ARC, FOSL2, IL33R, ST8SIA4, ACRV1, GEM, TRA2A, IL6, AQP4, PCYT1B, TIPARP, TAS2R3, NR4A2

Decreased expression (99):
- FAM50B (family with sequence similarity 50 member B)
- HOXA1 (homeobox A1)
- CCNA1 (cyclin A1)
- ARHGAP45 (Rho GTPase activating protein 45)
- RFC4 (replication factor C subunit 4)
- LIG4 (DNA ligase 4)
- GTF2H2B (general transcription factor IIH subunit 2B (pseudogene))
- ZNF767P (zinc finger family member 767, pseudogene)
- POGK (pogo transposable element derived with KRAB domain)
- SCRN3 (secernin 3)
- ASTE1 (asteroid structure-specific endonuclease 1)
- PRKX (protein kinase cAMP-dependent X-linked catalytic subunit)
- PLA2G4A (phospholipase A2 group IVA)
- C11orf71 (chromosome 11 open reading frame 71)
- SEPHS2 (selenophosphate synthetase 2)
- RDH14 (retinol dehydrogenase 14)
- SHROOM2 (shroom family member 2)
- ANKRA2 (ankyrin repeat family A member 2)
- RHOBTB1 (Rho related BTB domain containing 1)
- PAFAH1B2 (platelet activating factor acetylhydrolase 1b catalytic subunit 2)
- GEMIN6 (gem nuclear organelle associated protein 6)
- IGSF3 (immunoglobulin superfamily member 3)
- IFT54 (intraflagellar transport 54)
- IFIT3 (interferon induced protein with tetratricopeptide repeats 3)
- CBR3 (carbonyl reductase 3)
- IL17RA (interleukin 17 receptor A)
- POLH (DNA polymerase eta)
- ANXA10 (annexin A10)
- ZNF239 (zinc finger protein 239)
- FANCF (FA complementation group F)
- OSMR (oncostatin M receptor)
- RPL23AP32 (ribosomal protein L23a pseudogene 32)
- MBTD1 (mbt domain containing 1)
- ZNF365 (zinc finger protein 365)
- SNPH (syntaphilin)
- PLA2G7 (phospholipase A2 group VII)
- PGAP1 (post-GPI attachment to proteins inositol deacylase 1)
- WNT5A (Wnt family member 5A)
- SPRY1 (sprouty RTK signaling antagonist 1)
- RNF126P1 (ring finger protein 126 pseudogene 1)
- CEP112 (centrosomal protein 112)
- GID4 (GID complex subunit 4 homolog)
- LINC00339 (long independently transcribed non-coding RNA 339)
- TRIM45 (tripartite motif containing 45)
- TRIM66 (tripartite motif containing 66)
- ARL15 (ARF like GTPase 15)
- BBOF1 (basal body orientation factor 1)
- F8 (coagulation factor VIII)
- MFHAS1 (multifunctional ROCO family signaling regulator 1)
- NUDT6 (nudix hydrolase 6)
- ERCC5 (ERCC excision repair 5, endonuclease)
- PTGER2 (prostaglandin E receptor 2)
- ZBED8 (zinc finger BED-type containing 8)
- TYW2 (tRNA wybutosine-synthesizing protein 2)
- CDC7 (cell division cycle 7)
- TFB1M (transcription factor B1, mitochondrial)
- SNHG3 (small nucleolar RNA host gene 3)
- NDP (norrin cystine knot growth factor NDP)
- PTPRE (protein tyrosine phosphatase receptor type E)
- SETMAR (SET and mariner transposase domain methyltransferase)
- SLC25A28 (solute carrier family 25 member 28)
- PLCD1 (phospholipase C delta 1)
- PAK3 (p21 (RAC1) activated kinase 3)
- GTF2A1 (general transcription factor IIA subunit 1)
- FHIP2B (FHF complex subunit HOOK interacting protein 2B)
- CYP26B1 (cytochrome P450 family 26 subfamily B member 1)
- SLITRK5 (SLIT and NTRK like family member 5)
- ZXDC (ZXD family zinc finger C)
- IFIT5 (interferon induced protein with tetratricopeptide repeats 5)
- RPP40 (ribonuclease P/MRP subunit p40)
- MXD3 (MAX dimerization protein 3)
- DET1 (DET1 partner of COP1 E3 ubiquitin ligase)
- RIOX1 (ribosomal oxygenase 1)
- CEP70 (centrosomal protein 70)
- PLCG2 (phospholipase C gamma 2)
- WDR3 (WD repeat domain 3)
- USP27X (ubiquitin specific peptidase 27 X-linked)
- ATG16L1 (autophagy related 16 like 1)
- AP1AR (adaptor related protein complex 1 associated regulatory protein)
- HS3ST3A1 (heparan sulfate-glucosamine 3-sulfotransferase 3A1)
- MAST3 (microtubule associated serine/threonine kinase 3)
- THAP10 (THAP domain containing 10)
- SMARCAL1 (SNF2 related chromatin remodeling annealing helicase 1)
- HPS6 (HPS6 biogenesis of lysosomal organelles complex 2 subunit 3)
- DDX31 (DEAD-box helicase 31)
- CABYR (calcium binding tyrosine phosphorylation regulated)
- LMNB1 (lamin B1)
- ZNF232 (zinc finger protein 232)
- ZBTB24 (zinc finger and BTB domain containing 24)
- MCM3AP-AS1 (MCM3AP antisense RNA 1)
- TMEM186 (transmembrane protein 186)
- ANKRD36B (ankyrin repeat domain 36B)
- MPP3 (MAGUK p55 scaffold protein 3)
- DIPK1A (divergent protein kinase domain 1A)
- GOLGA5 (golgin A5)
- FANCL (FA complementation group L)
- TRAF5 (TNF receptor associated factor 5)
- S100PBP (S100P binding protein)
- TM6SF1 (transmembrane 6 superfamily member 1)

Set: digitoxigenin-4217
